# Down-regulated Genes In The Heart Of Dox Treated FRDAkd Mice At 3 Wk GSE98790

Organism: Homo sapiens
Source: Enrichr library HDSigDB Human 2021
Set type: gene signatures collected for Huntington's disease research
Resource: https://www.hdinhd.org/

Genes (82):
- CRLS1 (cardiolipin synthase 1)
- COA5 (cytochrome c oxidase assembly factor 5)
- DENND2B (DENN domain containing 2B)
- KCNIP2 (potassium voltage-gated channel interacting protein 2)
- CACNA2D1 (calcium voltage-gated channel auxiliary subunit alpha2delta 1)
- ADSS1 (adenylosuccinate synthase 1)
- CYCS (cytochrome c, somatic)
- AKAP7 (A-kinase anchoring protein 7)
- NOMO1 (NODAL modulator 1)
- CCND2 (cyclin D2)
- ATE1 (arginyltransferase 1)
- KCNE1 (potassium voltage-gated channel subfamily E regulatory subunit 1)
- ANO10 (anoctamin 10)
- TNFAIP2 (TNF alpha induced protein 2)
- CDC14B (cell division cycle 14B)
- PGM5 (phosphoglucomutase 5)
- TPCN1 (two pore segment channel 1)
- USP39 (ubiquitin specific peptidase 39)
- AHNAK (AHNAK nucleoprotein)
- TBC1D10C (TBC1 domain family member 10C)
- TEF (TEF transcription factor, PAR bZIP family member)
- GUCD1 (guanylyl cyclase domain containing 1)
- LTO1 (LTO1 maturation factor of ABCE1)
- NOMO2 (NODAL modulator 2)
- POLR2J2 (RNA polymerase II subunit J2)
- UBE3B (ubiquitin protein ligase E3B)
- TPP2 (tripeptidyl peptidase 2)
- PGAP2 (post-GPI attachment to proteins 2)
- SNX4 (sorting nexin 4)
- CDC14C (cell division cycle 14C)
- MAPK14 (mitogen-activated protein kinase 14)
- VPS54 (VPS54 subunit of GARP complex)
- GCHFR (GTP cyclohydrolase I feedback regulator)
- GZMM (granzyme M)
- STX7 (syntaxin 7)
- CCSER2 (coiled-coil serine rich protein 2)
- ABHD5 (abhydrolase domain containing 5, lysophosphatidic acid acyltransferase)
- UBAP2L (ubiquitin associated protein 2 like)
- POLR2J (RNA polymerase II subunit J)
- FAM234A (family with sequence similarity 234 member A)
- ZMIZ2 (zinc finger MIZ-type containing 2)
- MAPRE2 (microtubule associated protein RP/EB family member 2)
- GTPBP2 (GTP binding protein 2)
- BBLN (bublin coiled coil protein)
- PRKX (protein kinase cAMP-dependent X-linked catalytic subunit)
- PFKL (phosphofructokinase, liver type)
- RNF40 (ring finger protein 40)
- NUTF2 (nuclear transport factor 2)
- FXN (frataxin)
- DPP3 (dipeptidyl peptidase 3)
- ZDHHC7 (zDHHC palmitoyltransferase 7)
- CNKSR3 (CNKSR family member 3)
- POLR2J3 (RNA polymerase II subunit J3)
- INPP5A (inositol polyphosphate-5-phosphatase A)
- ACVR2B (activin A receptor type 2B)
- G3BP2 (G3BP stress granule assembly factor 2)
- PRKY (protein kinase Y-linked (pseudogene))
- PTPRS (protein tyrosine phosphatase receptor type S)
- NACC2 (NACC family member 2)
- CTNNAL1 (catenin alpha like 1)
- KMT5A (lysine methyltransferase 5A)
- COG6 (component of oligomeric golgi complex 6)
- IDH3A (isocitrate dehydrogenase (NAD(+)) 3 catalytic subunit alpha)
- CRYBA4 (crystallin beta A4)
- SRL (sarcalumenin)
- FAM76A (family with sequence similarity 76 member A)
- CD300LG (CD300 molecule like family member g)
- SLC31A1 (solute carrier family 31 member 1)
- PSMA3 (proteasome 20S subunit alpha 3)
- DPY30 (dpy-30 histone methyltransferase complex regulatory subunit)
- SIDT2 (SID1 transmembrane family member 2)
- ULK2 (unc-51 like autophagy activating kinase 2)
- NOMO3 (NODAL modulator 3)
- SLC41A3 (solute carrier family 41 member 3)
- GHR (growth hormone receptor)
- WNK1 (WNK lysine deficient protein kinase 1)
- RCSD1 (RCSD domain containing 1)
- DPP8 (dipeptidyl peptidase 8)
- RCAN2 (regulator of calcineurin 2)
- HCN2 (hyperpolarization activated cyclic nucleotide gated potassium and sodium channel 2)
- MEIS1 (Meis homeobox 1)
- RAB5A (RAB5A, member RAS oncogene family)

Study: GSE98790
